# A549 MERCAPTOPURINE 10NM 24H

Organism: Homo sapiens
Source: Enrichr library Sciplex Drug Perturbation Signatures 2025
Set type: genes differentially expressed after treatment with a drug or compound
Resource: https://jaspar.elixir.no/

Up-regulated or higher (500):
RHOC, BICDL1, RPS8, PCNX4, CDCA2, CKAP5, KIF1B, UNKL, MRTFA, BRI3BP, ANXA2, CLSPN, TAOK3, HSP90AB1, XRCC2, HUWE1, JOSD2, P4HA1, MEGF9, PSMD11, MAP7, ATAD2B, AKR1B10, CLIP2, HMGB1,
RPL37, SPICE1, FANCC, HOMER2, AKAP1, LRRFIP2, RPL19, FTL, SMARCAD1, GAPDH, CSNK1G2, RBMS2, SFPQ, KMT2E, KIF23, OPA3, ENO1, AGO2, PFN1, SLC7A5, AREG, LARP1, ABCB8, CEP55, TAOK1,
SNW1, CAPN2, GRSF1, CSNK2A2, NUP107, M6PR, DHX30, GLI2, EPHX1, CYRIB, PLD5, MAGI3, IGFBP4, UBL4A, MGRN1, ERGIC1, SMC4, IMMP2L, ARHGAP35, NONO, CPEB2, NIN, ANO6, CLPTM1, CEP20,
PRMT1, C1RL, CPLX2, AKR1C1, PABPC1, DNM1, STX18, PCDHB16, POLR2I, RPL7A, FRMD5, ARHGAP18, PTBP3, ITGB1, H2AZ2, PSPC1, RAN, METTL15, PTMS, RDX, CDR2, CALM2, RBM3, ZBTB44, MON1B,
GOLGB1, PBX1, ATAD2, PRELID2, CD38, PPP2R2C, USP1, SUSD1, AHCTF1, TRPM3, MTPN, AAK1, PBK, CLU, LDHA, ROCK2, HSPA5, PTBP1, ZNF638, MBD5, TPM1, PHGDH, MYO18A, CEP350, GRIN2B,
CDC42EP4, LOC112694756, CDHR3, ADCY8, CLTA, PCLAF, DICER1, SCD, MRPL24, TOB1, ASPSCR1, PLPP1, ATP1B1, PHF21A, KRT81, CIAPIN1, ANKFY1, ZC3H13, PERP, DTL, EGFR, TXNDC15, SARAF, NEIL3, STAT6,
STAT1, DOCK4, HSPB1, FAF2, FLNA, TTC7A, MDH2, MRPS34, NDUFB2, ANXA1, FANCA, FTH1, ZNF236, SPTLC2, BAZ1B, PLEKHA6, S100A6, UBE2R2, PDIA4, ECT2, CD63, ARPC2, KANK1, ZFP36L1, PCNX1,
MINDY2, EBF1, UBB, KLHDC10, GULP1, CAP1, WAPL, PRRC2B, VCP, HNRNPA2B1, NUSAP1, SYT1, MUSK, NCAPD3, GSK3B, CEP128, NAP1L1, IER3, TMCC1, RACGAP1, JPT1, WDR27, PHAX, EPB41L4A, MAP3K9,
TMEM260, RAPH1, CBX5, DYNLRB1, TCF12, ACBD6, XRCC6, SWAP70, SREBF1, HERC4, AKR1C2, SLC4A2, ATAD5, BASP1, PRELID1, HIPK3, TOP2A, GPC1, PRKAR1B, LDHB, PNPT1, DNM2, POU2F1, RBFOX3, VAC14,
EGLN1, TYW1, PSMD2, PSME3IP1, RASA2, TIMELESS, TSC2, NAPEPLD, H4C3, GPX2, VPS72, DEPDC1B, RAD51B, TAPBP, UBA2, NACC2, FAM204A, ZNHIT1, NEMF, JUP, KIF3C, HSP90AA1, TPI1, BMPR2, CMIP,
KRT18, CCDC150, ABTB3, SLC7A7, SRPRA, SCRN1, DBF4B, SUZ12, NRDC, RPS27A, MAML2, LTAP1, SRRM1, CAVIN1, UBR3, SMAD6, AKR1B1, UBE2M, TRAPPC9, SOCS6, RNF216, DDX56, ALDH1A1, PYGB, MACROD2,
DIS3L, UTP20, OST4, XRCC5, IPO11, RAD18, LRRC59, TBC1D5, PDE7B, XPR1, CUEDC1, PLCE1, CD320, B4GALT5, RPL18, DSPP, APAF1, KATNBL1, GIPC1, LLGL2, STXBP4, TRIP12, SYNJ2, UBASH3B, BCL2L1,
RBM15, ACTG1, PM20D1, TUBA1B, CREB1, SEPTIN10, MARK3, NRG1, ATP2B1, SERPINE1, NUDT5, STK4, EZR, DLGAP4, PA2G4, UCHL1, CST3, SETD5, CNDP2, S100A10, FIRRM, ILF3, WNT7B, PRPF40A, WWC1,
MARK2, SMURF1, CDK5RAP1, RECQL, TMEM65, WDR62, IL6ST, SLC44A1, CIP2A, CD151, PLEC, PRKDC, AIMP2, AP2A1, POLR2L, BLTP3B, SLC6A6, ETV6, UTY, SLC52A2, SRC, VPS53, UPF2, KIF5B, ATRAID,
ZNF652, USP49, ENAH, PGRMC1, AOPEP, KIF18A, APPBP2, GNG12, EIF5B, UGDH, S100A4, ATPAF1, CADM2, BLTP2, CTCF, ATRX, GPATCH2, ADCY9, EREG, RPS17, HIPK2, KIF16B, OSGIN2, TGFBR2, PUDP,
DNAJC2, CANX, CCDC92, ASPH, ZFAND3, ELOF1, SRPK1, EVL, U2SURP, OCIAD1, NUP98, LSAMP, PRRC2C, MYBL2, TNS3, GPRC5A, ZHX3, TUBD1, CLTC, G3BP2, BMS1, PIF1, KDM2A, RBM47, BTRC,
NAT8, FANCI, NARS2, P4HB, KTN1, MYO5A, PPM1G, AURKA, TMSB10, SAMD1, ZNF609, UBE2D2, GTF3C1, TNFSF15, TBC1D4, PKM, RBL1, PSMC4, MSI2, FLNB, POLK, PSMA7, SF3B2, AKAP9, PROC,
YY1, MACF1, SUMO2, DNAJC7, ZC3HAV1, MAP1B, PSPH, STAU1, PTMA, CUX1, STIL, G6PC3, GNE, DCAF10, KMT2C, ERBB3, CNNM1, SLC41A2, DHRS3, KRT8, SLCO3A1, TBX18, KIF14, KDELR1, TMPO,
DST, MCM8, DOCK1, CNOT2, CDK12, RSPO3, ALDH3A1, CAPRIN1, AKR1C3, SOX9, ACTR1A, PACSIN2, SLC35B4, PLD3, ATP1B3, QKI, COX7B, CLASP2, PPP1R12A, DYNC2I2, ITFG1, DOCK7, NUDC, COL26A1, VDAC2,
SPTAN1, RSRC1, TNPO2, TTC17, MAST2, UQCRC1, GPC6, MYO1B, MPG, MKI67, RTN4, MRTFB, ACLY, BCAS3, PRKD2, DAPK1, ACTN4, AGFG1, AP1S3, INTS1, NFE2L2, IFFO2, ANKRD11, HARS1, IDE

Down-regulated or lower (499):
GALNT15, PPP6R3, CYSTM1, RPS24, PPFIBP1, PKP4, THADA, CDC42BPB, FAF1, RAB2A, NSD2, MAGI2, QARS1, RASSF3, GTF3C2, SEPTIN9, PPP2R3C, SMIM14, ANKRD17, ABCC2, SRSF11, KYNU, PIGL, HNRNPC, AK1,
CEP170, LGALS12, FGFR1, FBXL2, RREB1, RIN2, UBAP2, LYN, ACACA, SERINC5, CCDC14, ADGRE5, FHIT, GABPB2, DDB1, ACTN1, MAP4K4, INSR, LIMD1, NFAT5, SLC35F3, LUC7L3, TTC28, PLAUR, VPS8,
G3BP1, SOCS5, MRPL13, ADGRG6, RORA, REEP3, CREB3L2, EXOC6, HMBOX1, DNAJC22, TNIP1, SH3RF1, TACC1, TANK, FER, IARS1, PIP4K2A, PLA2G4A, SLC38A1, WDR44, PPP2CB, CLASRP, PRKCA, RPS29, ALDH3B1,
PON2, FOSL1, CPT1A, MVP, SMARCC1, PHC3, VRK3, FNDC3B, USP36, PARD3B, UTRN, C5, SUCLG2, CCDC91, SRGAP1, JMJD1C, DYM, NINL, MCU, STX8, RABGAP1, TMOD3, USP47, EEA1, DENND1A,
ITGA2, CNTN1, ZBTB20, CMSS1, NBAS, VIM, MICU2, ACOT7, ERCC6L2, DCBLD2, PCDH9, RPS14, NEK7, BMPR1B, NCOA2, PAK4, EIF3M, MSH3, WDR73, BCAS1, FAM114A1, AGAP1, OLA1, OSBPL9, HELZ,
CDON, TNRC6A, POLR1A, PSD3, ERBIN, CBFA2T2, EML4, RSL1D1, INTS2, H3-3B, EHBP1, TPM3, NTN4, RMND5A, ARHGAP26, MELTF, HNRNPH1, ZKSCAN1, MAP4, GPRIN3, EZH2, PDE4D, CFLAR, AKT3, AUTS2,
SLC12A2, ANK3, STYXL1, GARNL3, PSEN1, RAP1B, STRN, OPHN1, MTUS1, TNRC6B, PTPN12, TP53, PTPRJ, CLMN, RPL35, TTC19, DIP2B, ZC3H12C, EFNA5, MEIS2, POGZ, PLOD1, SHTN1, IPO9, SREBF2,
PLEKHH2, SGCE, APPL2, BIRC6, SPRED2, CELF1, ANKRD44, HIP1, RBM26, ZFHX3, CNKSR2, TBCA, ALG8, LIMCH1, ATRN, SRBD1, PRTG, SCAF8, ZSWIM7, PARP4, MDN1, SPG7, NASP, SMC6, BAIAP2L1,
PPIB, CA12, SNX24, EIF4G3, NFKB1, NBDY, SIPA1L3, HSPA9, TTC27, SLPI, HOOK3, RAB3GAP2, RC3H1, ATP9A, XRN1, LIPH, TJP1, CACNA2D1, DENND4C, UBAP2L, TMEM51, TFDP2, UNK, USP9X, TCF25,
WDR20, UBE3C, PILRB, CLDN2, FBXW2, TRIM33, ITGB5, PTPN4, ARHGEF28, CSTPP1, CCT4, NANS, UGGT1, PHLPP2, TP63, RAB5A, R3HDM2, FBXO17, NRAS, PITPNC1, PDLIM5, CNTNAP3B, ELL2, EPS8, ST3GAL5,
TMEM164, PRKAA2, SQSTM1, PAIP1, ASH1L, RHOT1, RRAS2, SEMA3A, MYO9A, PDCD6IP, FCGBP, APBB2, DHX34, TPM2, FARP2, ROBO1, BPTF, TRAF3, SPG11, TM9SF3, NBEA, MDM2, TNRC18, PPP1R10, NHSL1,
ARIH1, AVL9, SAMD4A, FILIP1, SLC39A11, DENND4A, RB1CC1, RPS9, GCLM, PRKCSH, ARMH3, RPL13A, CDK17, ABCC1, SPPL2A, RNF111, PDE7A, PAN3, DOCK5, IGSF11, ABCC3, LIMK1, DDX46, FKBP10, POLR2A,
SLC22A3, HERC1, ST3GAL6, CPLANE1, RPS6, SLC7A1, GFPT1, BRAF, IGFBP3, RBPMS, KANSL1, EIF3A, KLHL24, TFRC, RPS6KA3, WRN, GRN, UBE3A, SLC23A1, TRA2A, LUC7L, UBE2H, DIS3L2, FCHSD2, ANKRD27,
EPC1, PANK3, DYNC2I1, NCOA3, FN1, TCF7L2, HPS3, YTHDF2, SCFD1, SLC27A2, GNAQ, DSCAM, SENP6, TBL1X, CCDC57, UBA6, KLF13, PPP1R13B, UBE2E2, UBE2Q2, MYO1D, NR1D2, MYLK, TNFRSF10B, VPS54,
SMAD5, PAPSS2, TMEM41B, PPP6C, NPEPPS, RPS28, WASF2, COPA, RABGAP1L, TANC1, TMSB4X, STK32B, DYNC1H1, SCN9A, STK24, TGFBI, DCAF5, SHLD1, C2CD3, NUFIP2, ZBTB1, TCF20, GLG1, WDR33, NT5DC3,
WDR72, ATXN2, RNASE12, ABTB2, GRAMD1A, ERC1, CDK7, LTBP1, LARS2, ARL15, IQGAP1, PTGR1, PAPPA, PDE8A, KANSL2, SEC24D, NEDD4, USP3, ZDHHC17, LSM14A, SUPT16H, RPL28, MGST1, PATJ, RACK1,
SFTPA2, ANKIB1, PRKCE, BABAM2, LGR4, WDR35, RPL23A, ZNF461, HNRNPL, CABLES1, ATOSA, PHF3, ASAP1, TAF2, SLC16A4, PLCB1, P3H4, RANBP17, TBC1D8, MLPH, WWOX, RARRES1, GSR, KIF13A, MYO1E,
KDM6A, NBEAL1, USP54, CAPZB, ALCAM, PLEKHA1, THSD4, DPP8, PPM1A, OGA, TASP1, VRK2, NFX1, AFF4, GPCPD1, WWTR1, GTF2IRD1, AKAP13, LONP2, CTBP2, MUC5B, BIN3, NUDCD3, LARGE1, SF3B1,
AGO3, DKK1, RBM39, WDR43, CHPT1, CEP112, FBXL17, CSGALNACT1, TFPI, RARS1, PCED1B, RPS12, RAB1A, LRMDA, PRKD1, FAM107B, ZMYM2, CCNY, PRDX1, DPY19L3, MUC5AC, SUPT6H, RNF213, RPS16, EHMT1,
FOXP1, ABI2, EPB41, CACNA1D, FYCO1, SPATS2, TP53BP1, YWHAQ, TXNRD1, NOSTRIN, LPGAT1, RHPN2, VPS13A, PRKCI, RERE, FBXO16, PDE1C, RPS11, CP, UBE2E1, SLA2, TMC5, RBM6, RPS18
